Organism: Homo sapiens
Source: Harmonizome dataset LINCS L1000 CMAP Signatures of Differentially Expressed Genes for Small Molecules
Set type: small molecule perturbation
Association: gene-small molecule associations by differential expression of gene following small molecule perturbation
Measurement: gene expression by L1000 assay

Increased expression (37):
- 1060P11.3
- AZIN1 (antizyme inhibitor 1)
- BTG3 (BTG anti-proliferation factor 3)
- CD200 (CD200 molecule)
- CHAC1 (ChaC glutathione specific gamma-glutamylcyclotransferase 1)
- COL15A1 (collagen type XV alpha 1 chain)
- CPE (carboxypeptidase E)
- DDIT4 (DNA damage inducible transcript 4)
- DHRS3 (dehydrogenase/reductase 3)
- DOK5 (docking protein 5)
- FBLN1 (fibulin 1)
- FGG (fibrinogen gamma chain)
- FLRT2 (fibronectin leucine rich transmembrane protein 2)
- FOLR1 (folate receptor alpha)
- GATA6 (GATA binding protein 6)
- GUCY1B1 (guanylate cyclase 1 soluble subunit beta 1)
- H2AC6 (H2A clustered histone 6)
- HOXB6 (homeobox B6)
- KCTD12 (potassium channel tetramerization domain containing 12)
- LGALS2 (galectin 2)
- LMO4 (LIM domain only 4)
- LOC100505650
- MEF2C (myocyte enhancer factor 2C)
- MYH10 (myosin heavy chain 10)
- PCK2 (phosphoenolpyruvate carboxykinase 2, mitochondrial)
- PLS3 (plastin 3)
- PLXNC1 (plexin C1)
- PSMF1 (proteasome inhibitor subunit 1)
- S100A12 (S100 calcium binding protein A12)
- S100A7 (S100 calcium binding protein A7)
- S100A9 (S100 calcium binding protein A9)
- SARS1 (seryl-tRNA synthetase 1)
- SCGB1D2 (secretoglobin family 1D member 2)
- SGK1 (serum/glucocorticoid regulated kinase 1)
- SNX13 (sorting nexin 13)
- SPON2 (spondin 2)
- XIST (X inactive specific transcript)

Decreased expression (45):
- ABCC3 (ATP binding cassette subfamily C member 3)
- ABHD2 (abhydrolase domain containing 2, acylglycerol lipase)
- ACSL1 (acyl-CoA synthetase long chain family member 1)
- ADIRF (adipogenesis regulatory factor)
- AKR7A2 (aldo-keto reductase family 7 member A2)
- AKR7A3 (aldo-keto reductase family 7 member A3)
- ARID4B (AT-rich interaction domain 4B)
- ATP1A2 (ATPase Na+/K+ transporting subunit alpha 2)
- CHI3L1 (chitinase 3 like 1)
- CLEC11A (C-type lectin domain containing 11A)
- DDX3Y (DEAD-box helicase 3 Y-linked)
- G3BP1 (G3BP stress granule assembly factor 1)
- GATM (glycine amidinotransferase)
- GNAL (G protein subunit alpha L)
- GOLGA4 (golgin A4)
- GPX2 (glutathione peroxidase 2)
- GSN (gelsolin)
- HOXC10 (homeobox C10)
- IGL (immunoglobulin lambda locus)
- ITGB4 (integrin subunit beta 4)
- KIAA0485
- KLF11 (KLF transcription factor 11)
- LPL (lipoprotein lipase)
- MAOB (monoamine oxidase B)
- MXRA7 (matrix remodeling associated 7)
- NETO2 (neuropilin and tolloid like 2)
- NFIB (nuclear factor I B)
- NTRK2 (neurotrophic receptor tyrosine kinase 2)
- OLFM4 (olfactomedin 4)
- OSBPL8 (oxysterol binding protein like 8)
- PKM (pyruvate kinase M1/2)
- PRKCA (protein kinase C alpha)
- RPS4Y1 (ribosomal protein S4 Y-linked 1)
- RRP12 (ribosomal RNA processing 12 homolog)
- S100A2 (S100 calcium binding protein A2)
- SLC4A4 (solute carrier family 4 member 4)
- SORBS3 (sorbin and SH3 domain containing 3)
- SPARC (secreted protein acidic and cysteine rich)
- SYNM (synemin)
- TAC1 (tachykinin precursor 1)
- TMEM255A (transmembrane protein 255A)
- TRAK1 (trafficking kinesin protein 1)
- TSPYL5 (TSPY like 5)
- TXLNA (taxilin alpha)
- UCHL1 (ubiquitin C-terminal hydrolase L1)

Set: BRD-K33272502_DG-041_RMUGS_6.0_h_40.0_um
